Organism: Homo sapiens
Source: CM4AI KOLF21J CRISPRi Gene Perturbation Atlas, Harmonizome

Up-regulated genes (242):
GRP, MUC5B, XCL1, PMP2, USF1, KIF4B, RAB40AL, DDN, TRMT61B, MAGED4, PDE1C, GGN, TRPM8, SOX14, GRIA2, H2BC1, ZSCAN32, CFAP47, ZNF415, CA5A, SMPD1, GYS2, PIEZO1, STEAP4, GALR3,
BDKRB2, VTCN1, IL17RC, FMOD, MARK2, MS4A4A, CD28, PNRC2, CIB4, ANAPC4, GYG2, DNAI4, TMEM147, ITGAL, DPT, S100A9, ORM2, GLYAT, ASIC3, KRT79, APLN, PROX2, LHX2, THEM5, CCDC70,
SUSD2, GNRHR, CATSPER1, PLCXD3, EPHB3, PHF24, SLC28A3, TMEM273, C12orf57, ALOX15, SDSL, CD177, ADRA1B, SPRR2D, GNL3L, PSKH2, RTN3, CTCFL, GSC, NID2, FGFBP1, SLC38A11, PDE6H, CASQ1, RNF6,
ST6GAL1, LRTM3, DAPP1, RARG, CDKN2A, ERAP2, EXOC1L, PIP5K1C, GPR151, GPR12, CPSF4L, CYP2C9, GBA3, TM6SF1, CTNNBL1, PIWIL3, NPY2R, CELF3, CD27, GALR2, FIP1L1, KRTAP5-2, CALCRL, MRGPRX3, HNF4A,
IL6, ARMS2, PCDHGA7, ARFGAP1, VPREB3, DDX43, CCDC141, SLC39A6, STK40, ATG16L1, SLC2A5, ITGA7, ISL1, SDR16C5, DHH, KRT16, DNAJC22, MLH1, TMEM40, DNAJC5, SPDYE2, SRARP, SCAF4, SPRR2B, MRLN,
CD52, GPHN, ITGB3, ABRA, NKX2-6, AQP1, ZBTB41, HCN2, SIGLECL1, QNG1, CLPS, ZIK1, SEMA3G, GBP2, DENND5B, AJUBA, CTAGE4, TMEM176B, AGXT2, PRDM12, ZNF184, C5AR2, DNASE2B, PDYN, PCDHB7,
COX20, IFITM5, GCKR, OR2J2, AKR1B15, SEZ6, ZBP1, PDK4, NFKBIZ, GSTA2, IL19, TAS1R1, TMSB15C, TNS4, FAM221B, PLA2G4D, CLDN18, GPR61, ARSF, ANKRD31, H4C4, DMBX1, TIGD3, CPLX3, CCDC190,
TYROBP, UQCRHL, SPACA3, APOBEC4, ALDH3B1, F2RL3, MARCOL, CLCA1, APOA5, UMODL1, DIO3, SLC22A7, HMCES, FETUB, FFAR4, SSTR5, ANKMY2, FCRLB, PRRG1, BARX2, SLC10A6, SRP19, HAS1, DNAJB7, APOB,
MAP4K5, SMCR8, STX8, CYSLTR1, C9, SMIM40, GDF10, CCDC116, SCRT2, TTC22, WDR64, ZNF251, ODAPH, TAS2R5, CEP250, LRRC74B, ALPG, OR10R2, SLC46A3, VSIR, TMEM86B, SCGN, LRRC10B, PCSK1, PCDH18,
ZNF705B, MEPE, GRAMD1A, GPRC5D, ARL14EPL, ZNF593, PPEF2, MISP, MYEOV, GGT5, SAA4, RHBDF1, MEIOSIN, PLA2G4E, FCMR, TMIGD2, OR1C1

Silenced gene: ACSBG1
